# SOX9 (DataSet_01_308)

Organism: Homo sapiens
Source: KnockTF
Method: differential expression after knockdown or knockout of a transcription factor or cofactor; direction is not given

Most changed genes, in the source's order (500):
IFNK, ABCD2, LRP1B, MAGEA11, OPALIN, CCDC102B, IL9, PCSK1, CDC14C, H2BC1, SLITRK1, LOC100268168, MIR4313, CXCL13, GAL3ST2, CD19, HPD, NRG4, ABCG5, MYO18B, CDKN2A-AS1, AFAP1-AS1, HAND1, MS4A14, TRIM54,
LHCGR, DSG4, HPR, RNF39, GPR171, MSH4, FCN3, SMPX, SERPINB12, LOC145845, CFHR5, SORCS3, FXYD4, SNORD114-3, SUN3, PGAM2, ZBED2, PAGE4, NKAPP1, GCG, PDZD9, PNPLA1, SERPINB4, SEL1L2, POU1F1,
TH, CSN3, OR8G1, GUSBP1, RS1, SLC22A2, PRSS54, LOC388942, TREM2, PMCHL2, RD3, ZMAT4, TTLL2, ZSWIM4, PDCL2, CD207, ATP6V0A4, TMEM119, FLJ13224, CD160, COL23A1, CCNA1, UPK3B, RYR1, SERPINA3,
CCDC87, TREML1, TMEM200A, CRYGC, LOC100129935, DUSP15, HYMAI, GHRH, XIRP1, IL36R, TRHR, MYH6, RP1L1, LINC02880, ZCCHC13, SNX31, PRKAG3, ARSL, S100A3, SGIP1, SERPINF1, TGM1, LRIT1, PAMR1, DHX58,
NPY6RP, SPZ1, DAPL1, RBFOX3, TIE1, SLC22A11, LRRTM4, SRMS, MS4A5, PCK1, BTBD17, CA3, RHBG, LIF, MYH3, TTYH1, ADAMTS14, MYBPC3, SPG7, NR5A1, PTH2R, ESRRG, ANKLE1, MRPL45P2, UGT2B17,
MBL2, PLAT, FBXL22, LYZL1, DLX3, CCL7, GPR25, PHF11, CRIP3, LMOD2, H1-9P, OR1D2, RIBC2, TMEM26, SLAMF8, KRTAP4-4, C8B, LRRC4B, FGF8, GPR3, BTF3P11, ZNF154, ACY1, SPEM2, LGALS2,
PRSS50, NTRK1, SI, MYL2, CSRP3, P2RY13, TGFB1I1, ENPEP, SPACA1, PLIN1, IQCF2, SLC19A4P, CHCT1, C4orf17, CHRM5, SORCS2, ALDH3A1, CDKN2B, ANP32D, FCHO1, CYP2F1, RALYL, TMC1, STAB2, BANF2,
RRN3P2, UGT2B4, LOC646903, ZFP57, INSL5, PLPP7, RRN3P3, MGAM, LMTK3, ZNF80, SLC17A6, PAK6-AS1, LTF, CFAP276, GALR1, ARF1, HGFAC, RFX6, TMEM217, NLRC5, SHH, KCNJ10, TMEFF2, LIM2, KRT85,
NHERF2, SIGLEC11, CLEC1B, TRPC7, ZBBX, FMO6P, TTC16, KCNU1, GPIHBP1, NEK10, ITIH1, MEPE, LINC01551, NACAD, OR2H2, KEL, ADAM32, HYDIN, TECRL, CNIH2, TLX1, PNMT, ASGR2, EFHD1, GPR88,
DIRC1, FGF3, HEMGN, DRD1, DHRS7C, RNASE2CP, ID1, FCGR2A, C7, ATP10B, MYH1, DMRT1, PRM1, FGR, ZNF705G, INTS4P1, FAM187B, ANKRD1, DNAJB7, NPBWR2, SACK1C, DIRC3, HSD17B3, FGL2, GPR62,
PRDM14, PI16, CBY3, ANKRD2, NPHS1, DLGAP3, HCP5, ABCG8, PATL2, FABP2, CCDC190, CALR3, DSEL, DMRTC2, HSPB2, C16orf54, LINC02901, UPK2, SLC2A2, UBL4B, BEAN1, GIMAP7, TECTB, FZD7, ZIC3,
THBS4, HAPLN2, TGFBI, GABRA3, PKD1L1-AS1, TMEM88, LAIR2, PNLIPRP3, SPMIP5, KRT72, LAMA1, RAB9BP1, CFAP47, CYP24A1, STARD4, SOST, LILRB5, CUBN, SMCO1, B3GALT1, IRX1, UCN, FNDC1, CFAP161, SLC30A4,
SCN4A, SPINK13, S100G, REG4, SOX8, TNFSF9, C1QB, USP2, MYOT, LDHD, EYS, LINC01816, SH2D4B, C1QTNF2, CALCR, MAP1LC3C, SLC25A41, B4GALNT2, LINC01555, SPI1, CFAP299, MMP10, MYH15, TIMD4, ATAD3C,
RGS1, PRM3, TBC1D29P, DCHS2, CYP1B1, AZGP1P1, PSORS1C1, ART3, TYRP1, BMPER, PAK5, LY6G6E, SNX8, KLHL11, BTBD16, LUM, RETN, CDH20, SMTNL2, SPEF1, IRAG2, LOC648987, GARIN6, NOX3, GPR37,
ANGPTL6, AANAT, ERMN, TAS2R39, TULP1, IQCF5, MFSD6L, GKN2, GJA10, NRIP2, NEUROD4, HYAL6P, RAB43, PGLYRP3, MDGA2, LBP, KRT76, RPS6KL1, SALL4, ZNF750, FCGR1A, SLAMF7, VMO1, SLC14A1, AASS,
ANXA1, TESC, KRT16, TAS2R40, MDGA1, PRG2, FSCN2, LRRC10B, SFTA1P, GARIN5B, GP9, TMEM179, TMEM196, MIXL1, CER1, KCND2, CACNG3, HSD3B1, GSPT2, CASQ2, COL25A1, CREB3L1, HOXD11, OSM, ENAM,
ZNF296, GTSF1L, CRIP1, TAC3, SLC2A4, GNGT2, SFTA2, CYP2A13, NEUROG1, IGFBP4, KRTAP4-2, MTTP, TRIM58, PTPRCAP, DPP10, CX3CR1, IPO11, C22orf15, DPYS, ADGRF2P, CRNN, RGS9, SLC9A3, FGF9, KCNA3,
CC2D2B, PRODH2, DDC, SIGLEC5, IL19, KRT23, DDX43, LOC284661, MGC16025, PCDH12, ZBP1, LCN2, CRYGN, HTR5A, IL4R, OSGIN1, COXFA4L3, GPR87, TEDC1, KRTAP2-1, CETN1, VWF, MYT1L, ARG2, ADA2,
TRPA1, SLC24A2, C1orf220, GRIN3A, CABP5, LY86, OR2B2, ADCK5, ASPA, H1-1, NMUR1, MIR17HG, DIPK1C, LRFN5, ATP13A4, ZNF76, LOC285768, SNAI3, IP6K3, GRIK4, PCDHGB6, MN1, GPR31, INSRR, CORO7,
TSLP, KLKB1, UNC5D, CYP27A1, TWIST1, IRGM, NCAM2, COX6B2, CHRNB4, DEFB1, LBH, SPATA8, ANKRD45, TNFSF15, LHX1, GJC2, CD8B, SPIC, SLC45A2, UBASH3A, CREB3L3, TMEM130, B3GALT2, UGT2B15, CXCR4
